Organism: Homo sapiens
Source: Enrichr library LINCS L1000 Chem Pert
Set type: genes differentially expressed after treatment with a drug or compound
Resource: https://clue.io/

Up-regulated or higher (16):
ADH5 APEH ASRGL1 CLN5 COPS8 DSG2 EDA GAPDH GHR HNRNPH2 IDUA MAIP1 NOTCH1 POLD4 SMC1A XK

Down-regulated or lower (2):
TAFAZZIN, JMJD6

Gene list: CPC005 HT29 24H-trifluoperazine dihydrochloride-10.0
